Gene list: Netupitant
Species: Homo sapiens
Database: Enrichr library LINCS L1000 Chem Pert Consensus Sigs
Set type: genes differentially expressed after treatment with a drug or compound
Resource: https://maayanlab.cloud/sigcom-lincs/#/Download

Up-regulated or higher (247):
VPS28 IGFBP2 MELK LONP2 TIMP1 PAPSS2 ADAMTS1 ATF5 DIO1 LPP LIMCH1 SLC35E2B DNAJB6 PDZK1 CNOT4 PBLD ABCC4 COL3A1 ISOC1 FASN TMBIM6 CHD9 ITPRID2 NRCAM AMACR
MYH11 MSN ASS1 ZBTB20 CYP3A5 USP9X MTUS1 SYNM MYH10 HNRNPA1 CDIPT ST3GAL6 TRIM44 WDTC1 RET SLCO1B3 SLC17A1 ADGRG6 PLXNA1 PIPOX MID1IP1 MAP2K5 ACOX1 ASAP1 ZHX2
GLA UGT2B15 TLR4 CXCL6 SYNE2 PBX1 SYNJ2BP IFNAR2 CNDP2 SATB2 HMGCS1 SORBS2 MMP7 CAB39 AZGP1 PTPRD AGTR1 NR1I2 UCP2 SLC26A2 INSR C9 TNFRSF10B MAOB MYRIP
TCTN2 SETBP1 KIF14 KMT5B NFIB ALDH8A1 CYBA HAL SAMD4A SYBU RAPGEF5 HSPA1A ANXA1 LRRC41 ATP1A2 IL32 TUBB2B NAT2 ATXN7 BGN CD58 IGF2BP2 TCF7 OPHN1 KDM5A
FDPS MACF1 SLC12A2 PTHLH CELF2 MGLL CRABP1 SCD TMCC1 CXCL14 ALCAM CFH BTG1 BMP6 KLK3 EGR3 SLC39A8 PLAT FN1 DIPK1A SOX9 ATXN1 NKX3-1 PRAME SPRY2
CFI PLK1 GRHPR PTPRE MAF NT5E ZBTB16 KRT23 ZNF302 SHB KRT2 ATP5IF1 ZC3HAV1 CD93 PRUNE2 NDE1 TSPYL5 CLC PBX3 ENAH MBP MAST4 ASCL1 MFHAS1 NNMT
SERPINA3 SDCBP FADS1 SERPINA1 LSM5 FCGBP ADCY1 RGS5 ARHGAP29 GSK3B TFPI2 CFB ACSL3 DDX5 AMIGO2 EDEM1 GLYAT CX3CL1 CEBPB DNAJA3 NPAS2 CYP39A1 CYTL1 ZNF24 TNIP1
SELE NPIPA1 NOLC1 NRIP1 ID4 MAB21L2 IPO13 SETD5 PRKCA PDZK1IP1 SLC16A4 BHLHE41 LAMC2 PNMA2 PMP22 ADIRF POLG2 TNIK CDH2 PRKAR1A AQP3 PNPLA3 MSLN FABP1 KRT14
TAOK3 ATP1A1 RUNX1 KBTBD11 IFI27 GOLM1 DOK5 SULF1 DPEP1 DPYSL3 FBXO28 TBC1D4 ADGRL2 KLK5 INSIG1 ZFPM2 LIPG CAPN2 SARAF KCTD12 RAP2A APOD ASRGL1 PLAAT3 LYST
SLC22A1 ZBTB18 PLEKHA5 MGP PHIP IL17RB DENND1B HOMER1 ADCY9 AVL9 CX3CR1 RPS6KA3 PCDH9 DYNLRB1 AK4 AQP1 FNDC3B TPBG TFPI MFAP3L PMEPA1 TOB1

Down-regulated or lower (245):
MRPS12, PLK2, TMEM158, CPB1, EXOSC4, SNAP25, TBP, CD59, RAD23B, MAD2L1, PLTP, YME1L1, TWIST1, CD83, TMEM14A, DUSP2, CD8A, MEX3D, SLC6A8, PRSS1, MEPCE, SNX11, CEACAM6, UAP1, TUFT1,
BTG3, SDC2, RSL1D1, SSBP2, GPN1, ADM, PFKL, CCT4, FSD1, SLC10A3, COPS4, C2CD2, S100A7, TCL1A, AIMP1, GNLY, DNAJB2, ATF3, THY1, CDC20, CDC34, TSPAN6, MBOAT7, CCL5, KRT13,
IL2RB, MAL, BUD31, RCAN2, MUC5AC, TMEM126B, CD48, HEBP1, CD40, GTF2A2, ZNF394, SPARCL1, CLEC7A, ABCC5, TFDP2, EFEMP1, FOSL2, GLIPR1, HOXB6, GPX1, NTS, CD300A, BBOF1, MPP1, PDAP1,
S100A2, PLEKHO1, PI3, CR2, GZMB, LYRM4, PPP1R15A, GLS, COQ2, CLCA4, DUSP5, FGFR3, GDE1, SUPV3L1, REG1A, NMT2, ARPC1A, HSD11B2, NAMPT, GLTP, P4HTM, PLIN3, TGFB1, PAK1IP1, CD69,
CD163, ADGRE5, C1QB, SPRR1B, MAGEH1, UFM1, DSE, IGF2BP3, PGRMC2, MDFIC, DHRS2, C1QA, G6PD, TMED3, RANBP9, B3GNT2, BCL2A1, CREM, TAF11, STAM, FKBP14, RANBP1, BLVRB, SERPINB2, PIP5K1B,
HMBS, PRMT1, PPOX, APOBEC3G, BUD23, LSP1, CCL4, EVI2A, DDOST, ZNF91, CNN2, HOXB2, APOBEC3B, CD14, IKZF1, REXO2, GALNT12, ARL4A, DNTT, RPA3, CDKN1C, UGP2, PDCD10, PPL, ALDH1A1,
PTX3, AKR1B1, SPP1, GSTA4, CDCA4, INA, CCR7, MED6, TXNDC9, GRWD1, LY6D, SHOX2, WASHC4, ZNF586, NAGK, LPAR6, PAX5, POLR2J2, HOPX, RBP1, RPL39L, HK2, GRIA2, BAG2, MS4A1,
RPS5, SPRR1A, CHGB, NFKBIB, CYTIP, CCDC86, NOTCH1, VRK2, DCK, STAT4, ITGAE, TPM4, EED, CLGN, FBLN1, PEG10, LMO4, HDGFL3, KRT6A, UBL3, TMPRSS11E, SERPINB3, TMEM14B, BSG, TCF4,
PEA15, KDELR3, SNRPB, NLRP2, LY96, TMEM45A, CA11, COG5, ENPP2, EPHX3, NPC2, F13A1, MICALL1, RRS1, HDAC2, IL18, MED28, CD55, GZMA, RAB11FIP1, SPRR3, DUSP1, RCBTB1, MCOLN1, CXCL13,
CRIP2, TSPAN13, KCNK3, TAGLN, PTPN13, NQO1, PPID, PLBD1, BLNK, COMMD8, SUMO1, ID1, LTF, SIDT1, IMPA2, RFC2, APOBEC3A, IFITM3, HILPDA, RBM3
